Set: LJP005 SKBR3 3H-roscovitine-10
Species: Homo sapiens
Database: Enrichr library LINCS L1000 Chem Pert
Set type: genes differentially expressed after treatment with a drug or compound
Resource: https://clue.io/

Up-regulated or higher (54):
EIF1AY NT5E SSPN TRBC1 ATF3 DDX3Y IGKC MSMB RETREG1 ISG15 BIRC3 CD52 MAOB HMGA1 CSTA TUBB2A MAOA EMP3 MX1 GATA2 MLF1 KDM5D CES1 GPER1 LCK
HLA-DQA1 HLA-DPA1 KLF4 RPS4Y1 GDF15 ACKR3 MSLN ABLIM1 CILP SERPING1 IFIT1 SPINK2 CD84 ARL4C HSPA1A CD2 ECHDC2 PI3 SERPINF1 EMP1 HBS1L CIB2 RARRES2 FYB1 FGFR3
AKAP12 CST3 AEBP1 PRAME

Down-regulated or lower (57):
PROM1, CDCA4, NECTIN3, PEG10, STC1, CHD7, FXYD5, ADGRG2, CLU, PIP, ZNF22, TIMM9, MGP, CXCL12, FKBP11, CREB1, NTRK2, ZIC1, CASP3, GPM6B, SCGB2A2, ADM, GABRP, CADM1, DUSP5,
AXIN1, FSTL1, ATP8A1, RPP38, PFKFB3, PAM, DHRS2, TRPS1, REEP5, ZNF395, CYB561, LOC220594, AUTS2, TPBG, NPY, RRS1, IFITM1, TNS3, IGFBP4, MMP3, STC2, CITED2, CCND2, CCNB2, CRABP1,
CD24, PEG3, MARCKS, ARMCX2, XIST, KLHL9, AURKA
